Organism: Homo sapiens
Source: Harmonizome dataset GEO Signatures of Differentially Expressed Genes for Kinase Perturbations
Set type: kinase perturbation
Association: gene-kinase associations by differential expression of gene following perturbation of kinase
Measurement: gene expression by microarray

Increased expression (300):
ATF7IP, NFATC1, TMEM106C, VHL, MTDH, ZBTB42, MAPK10, CSNK1D, TMEM238, BRCA1, FADD, BOC, NUDT7, BEX3, FOXN1, PLCB3, GSTP1, GDPD5, SSR1, GNA14, PCDH1, RAB3D, SCN4A, ABHD17B, CLEC16A,
CD44, NR2F6, ZIC1, NSF, ABHD3, DXO, PKP2, CYP3A7, C5orf34, TOLLIP, COPS7B, ISCA2, NFIA, SMARCD2, PSMD9, KIF18B, FBXL17, PTPN13, SOX15, ODF4, MTHFS, SLC45A4, PDE4A, RFESD, CCDC116,
SLC2A8, CD38, DENND1A, LHPP, SLC22A24, GSAP, PPP1R15B, GNL3L, LPAR2, AGO4, PDZD11, BNIP2, CCDC28B, TSLIG3B, ARPC5L, PKD2, ZFYVE19, ZNF462, COL9A1, CENPO, WWP1, TRAIP, SENP3, CXCL3, SEM1,
HSPA2, MID2, DCN, AGPAT2, DTX3, RAPGEF5, SLC1A5, TRABD, SEMA5A, CDC42EP3, DNASE1L3, LAMP1, MEGF8, PLPPR1, LCA5L, CCDC77, C3orf18, LSM12, GLYCTK, ATAT1, GLS, RAD18, NPHS2, POMP, VPS18,
ATF6, PLXDC2, TMED8, P2RX1, DMGDH, CFDP1, ERLIN2, OTP, UQCC4, KIF3C, RANBP17, SPATA13, ASB7, FGD6, NFATC2, PRPF31, PBLD, C10orf120, CLDN2, ADH7, MRPL17, RASGEF1A, ITPRIPL2, RAP2B, PEX11A,
TMEM190, NUDT9, SEMA7A, ADAM12, KIF17, LOXL1, ACSL5, DSC1, NDUFB3, MYCL, BARD1, C17orf75, NCEH1, HPS1, SUPT16H, CALB1, GOLGA7B, TNK2, PHF8, KLF17, DPM2, TFRC, WDFY3, VPS39, DHX9,
ARHGEF12, NDUFA12, MISO1, ZNF518B, DSCAM, PSMD3, FRS2, PIP4K2C, SLC17A5, MATR3, DPEP1, SLC25A10, LYPD4, DOK7, QNG1, MAZ, BMP15, GNS, DYRK3, TDRD7, PTCRA, VARS2, FBF1, HPN, UAP1L1,
HPS4, NDUFS2, CCR2, SCGN, USP30, TOX2, NDUFA13, SLC4A1, HIF1AN, SEPHS1, USP13, ARL15, GALC, TBX2, WDR53, KIAA0319L, TPD52L2, MRPL11, MAPK15, BAG3, PEX16, ORC1, SYNGR2, UBQLN2, MRPL52,
RAP1GAP, GPRC6A, ABCG1, RECQL5, TJP3, ZKSCAN8, AKAP6, AP2S1, UBE4A, FKTN, RGS12, B4GALT6, SLC25A28, FIBP, PGK1, CDK2AP1, POFUT1, ZCCHC3, TCF20, PTPRO, ACSM1, STOM, RHOA, GBF1, NUDT3,
REXO2, FAM227B, RHOB, STARD10, PEX14, MYO1D, TMEM183A, TNFSF14, UPK3A, EFHD2, RYBP, C8orf48, HCFC1R1, CIMIP2A, LRRC20, NRDE2, SLC22A15, LANCL3, GNG11, RAD51D, UPK2, OAS1, HYOU1, CD82, AK2,
ESS2, ONECUT1, SLC6A2, CEBPD, RPUSD3, RALBP1, HPGD, NR4A2, SPATA16, SLC18B1, KCNQ3, E2F1, CASP7, HECW2, CCL3L3, NOTCH3, HOXC8, PLK5, PEX19, METTL6, TSPAN33, CASTOR2, ADORA3, HNRNPA0, ANGPTL2,
TEDC1, RTN3, YIPF5, GLT8D1, VRK1, SLC39A9, THBS4, TSG101, INCENP, PRKAR1A, JUND, SRGAP2, PHF24, POSTN, TCP1, HYCC2, CDX1, ATXN7L3B, RBPMS, LRATD1, PHLDA2, STX17, EIF4A3, CCN3, CFI

Decreased expression (300):
TRMT44, C1GALT1, INTS3, CCDC47, POLR2C, NPC2, ATG7, TMEM123, LZTR1, TFB2M, USP14, ZNF672, SYNRG, MUC2, ZNF7, ZNF639, MTERF4, EDEM1, JAKMIP1, MAP3K4, RPL28, GCNT7, ASTE1, DPM1, ARMCX2,
SMAD4, PRRG1, ENO4, ZNF260, PTTG1, LEF1, RNF13, EED, MTFMT, MTPAP, TMEM175, SLAIN2, FITM2, PCBP1, SMARCAL1, ANAPC1, RPS29, C17orf58, TADA2B, GMPR2, ZNF559-ZNF177, KLHL42, MFAP3, GALNT12, SEC63,
MAGI2, VPS33B, DDX27, AP5Z1, LENG1, AZI2, MAP3K3, USP3, MED20, TXNDC16, TRADD, ZC3H10, RIPOR2, ARL16, RHOT1, TTPAL, PDF, TIMM22, FBXO42, LMTK2, UBA1, MED17, RALA, IL6ST, ZNF644,
ABT1, RPL26, ITK, KDM3A, ATG4A, SIMC1, COX7A2L, TBCCD1, PRKD2, PARP2, ANKLE2, SMIM7, ST6GALNAC3, PHTF1, TNR, WASHC3, MMP20, PDE6H, IL17RA, SPRING1, EIF3H, TMEM9B, RHOH, TRPV1, ATG13,
CACNA2D1, CEP63, MAP2K5, PPIA, RNF34, ZNF142, EVX1, TIMM10B, MITD1, ZNF606, RPS11, ZNF319, NLRP9, PNPLA7, PPCS, CGGBP1, CREB1, NFKBIB, POLQ, NIPAL4, RAPGEF2, CSE1L, THRB, C2orf76, RS1,
LBR, RPL5, VANGL2, BICDL1, DDI1, ARHGAP35, EPC1, RRN3, CCPG1, MRPS22, ACTR3, TIPE1, DERA, ABRACL, TUBA1A, FLI1, USP2, TNFRSF14, NOL11, CLVS2, RPL27A, TMEM60, BLZF1, KLF2, MAD2L2,
SAMD9L, HIBADH, NAP1L5, SMIM15, EMC4, ETS2, SDF2, GNG4, DCSTAMP, SLX9, TJAP1, PACS2, MCM3AP, MRC2, CREBRF, GASK1B, TUBGCP6, LBP, CWC25, RMND5B, MRPL43, FBLN7, LAMTOR5, STAU1, SRP14,
PSMF1, VPS13C, ZNF32, CCDC51, BICD2, LONRF3, RPL21, KIAA0586, TXLNA, LRCH2, CD96, FAM32A, KLHL18, APOOL, NSUN4, KXD1, PFDN2, ADPRH, CLEC4G, MTNR1A, ZZZ3, PPP1R18, PPP2R5E, CLHC1, KDM7A,
SOS1, AKAP7, ENPEP, TIMD4, STAG2, ERO1B, CDC42SE1, CAT, RGMB, RIGI, KCNJ16, EXOC8, TRABD2B, PSMD11, MUC15, KCMF1, AKIRIN1, CYP39A1, ZDHHC15, UBE4B, RPS28, FMO5, SIL1, EHMT1, ABCB11,
HAS2, CARD6, RPL15, SPINT1, NONO, OXCT1, RPL7, STRN, TWF2, LRRC71, LACTB2, NRAS, NAIF1, LRRC26, AMER1, MTMR6, MPRIP, YWHAZ, MYH11, GLI2, HMG20B, SLC39A10, ALS2CL, PCBP2, IAH1,
NOPCHAP1, SLC25A26, IFI16, UTP25, MESD, ABLIM1, S100A16, TMX3, IST1, CACTIN, ICE1, COL9A3, PRAMEF12, INTS15, TUBGCP5, TOB2, CNR1, VSIR, BUD13, TTI2, TOMM7, REV3L, SPTAN1, WDR54, SCN7A,
IQCC, ANAPC16, ZBTB43, DHX15, DNAJB13, FERRY3, CDC37L1, YTHDF2, UFM1, LIMK2, GMCL1, CD2AP, NSDHL, DLGAP3, SERPINE1, BCAS3, PRMT9, CSTF1, MDH2, GPR132, MCOLN3, HSPBAP1, PXK, NLRP3, CORO1A

Gene list: ITK_knockout_241_GSE12465
Study: GSE12465
Link: http://www.ncbi.nlm.nih.gov/geo/query/acc.cgi?acc=GSE12465
